Organism: Homo sapiens
Source: Harmonizome dataset Tahoe Therapeutics Tahoe 100M Perturbation Atlas
Set type: drug perturbation
Association: gene-drug perturbation associations by differential expression of gene following drug perturbation
Measurement: gene expression by RNA-seq

Increased expression (100):
- TMSB10 (thymosin beta 10)
- LAMB3 (laminin subunit beta 3)
- FLNB (filamin B)
- PLEC (plectin)
- PGK1 (phosphoglycerate kinase 1)
- SMURF1 (SMAD specific E3 ubiquitin protein ligase 1)
- EZR (ezrin)
- BAIAP2L1 (BAR/IMD domain containing adaptor protein 2 like 1)
- SRRM2 (serine/arginine repetitive matrix 2)
- KRT8 (keratin 8)
- IGFBP3 (insulin like growth factor binding protein 3)
- KRT18 (keratin 18)
- DHRS9 (dehydrogenase/reductase 9)
- LOC112694756 (uncharaterized LOC112694756)
- GPRC5A (G protein-coupled receptor class C group 5 member A)
- SLC2A1 (solute carrier family 2 member 1)
- YWHAZ (tyrosine 3-monooxygenase/tryptophan 5-monooxygenase activation protein zeta)
- KIRREL1 (kirre like nephrin family adhesion molecule 1)
- AHNAK (AHNAK nucleoprotein)
- ACTG1 (actin gamma 1)
- EIF1 (eukaryotic translation initiation factor 1)
- FAM107B (family with sequence similarity 107 member B)
- MBOAT2 (membrane bound glycerophospholipid O-acyltransferase 2)
- TPT1 (tumor protein, translationally-controlled 1)
- NPSR1 (neuropeptide S receptor 1)
- LMTK2 (lemur tail kinase 2)
- PTMA (prothymosin alpha)
- MPRIP (myosin phosphatase Rho interacting protein)
- GRB10 (growth factor receptor bound protein 10)
- OGA (O-GlcNAcase)
- FAM13A (family with sequence similarity 13 member A)
- SLC35F3 (solute carrier family 35 member F3)
- TMBIM1 (transmembrane BAX inhibitor motif containing 1)
- B2M (beta-2-microglobulin)
- KLK10 (kallikrein related peptidase 10)
- DIAPH1 (diaphanous related formin 1)
- RPL35A (ribosomal protein L35a)
- ARPC1A (actin related protein 2/3 complex subunit 1A)
- F3 (coagulation factor III, tissue factor)
- BZW1 (basic leucine zipper and W2 domains 1)
- PRRC2C (proline rich coiled-coil 2C)
- SCD (stearoyl-CoA desaturase)
- ANXA11 (annexin A11)
- NCOR2 (nuclear receptor corepressor 2)
- PRELID2 (PRELI domain containing 2)
- PTK2 (protein tyrosine kinase 2)
- FTH1 (ferritin heavy chain 1)
- ACTN4 (actinin alpha 4)
- ITGB4 (integrin subunit beta 4)
- INPP4B (inositol polyphosphate-4-phosphatase type II B)
- SEMA3B (semaphorin 3B)
- LMO7 (LIM domain 7)
- EPS8 (EGFR pathway substrate 8, signaling adaptor)
- SKAP2 (src kinase associated phosphoprotein 2)
- HLA-A (major histocompatibility complex, class I, A)
- PPP1R15A (protein phosphatase 1 regulatory subunit 15A)
- SMAD3 (SMAD family member 3)
- PPARD (peroxisome proliferator activated receptor delta)
- MTUS1 (microtubule associated scaffold protein 1)
- HNRNPA1 (heterogeneous nuclear ribonucleoprotein A1)
- EEF2 (eukaryotic translation elongation factor 2)
- PDE4D (phosphodiesterase 4D)
- ZNF292 (zinc finger protein 292)
- WSB1 (WD repeat and SOCS box containing 1)
- ANKRD11 (ankyrin repeat domain 11)
- RPL23 (ribosomal protein L23)
- RPS20 (ribosomal protein S20)
- SULF2 (sulfatase 2)
- MYH9 (myosin heavy chain 9)
- MAML2 (mastermind like transcriptional coactivator 2)
- MXD1 (MAX dimerization protein 1)
- TCF7L2 (transcription factor 7 like 2)
- MDK (midkine)
- RPS6 (ribosomal protein S6)
- HSPA8 (heat shock protein family A (Hsp70) member 8)
- LRRFIP1 (LRR binding FLII interacting protein 1)
- ESYT2 (extended synaptotagmin 2)
- LDHA (lactate dehydrogenase A)
- APLP2 (amyloid beta precursor like protein 2)
- HNRNPU (heterogeneous nuclear ribonucleoprotein U)
- EMP1 (epithelial membrane protein 1)
- P4HB (prolyl 4-hydroxylase subunit beta)
- RRBP1 (ribosome binding protein 1)
- OPTN (optineurin)
- NUMA1 (nuclear mitotic apparatus protein 1)
- SEMA4B (semaphorin 4B)
- GCNT3 (glucosaminyl (N-acetyl) transferase 3, mucin type)
- OAS1 (2'-5'-oligoadenylate synthetase 1)
- MYL6 (myosin light chain 6)
- TXNIP (thioredoxin interacting protein)
- FAT1 (FAT atypical cadherin 1)
- PMM2 (phosphomannomutase 2)
- CD9 (CD9 molecule)
- RNF213 (ring finger protein 213)
- RABGAP1L (RAB GTPase activating protein 1 like)
- UBR5 (ubiquitin protein ligase E3 component n-recognin 5)
- RICTOR (RPTOR independent companion of MTOR complex 2)
- ITPR3 (inositol 1,4,5-trisphosphate receptor type 3)
- SH3PXD2A (SH3 and PX domains 2A)
- RNF145 (ring finger protein 145)

Decreased expression (100):
- ITGA2 (integrin subunit alpha 2)
- NDRG1 (N-myc downstream regulated 1)
- ERRFI1 (ERBB receptor feedback inhibitor 1)
- RPS2 (ribosomal protein S2)
- GAPDH (glyceraldehyde-3-phosphate dehydrogenase)
- EFNA5 (ephrin A5)
- ASPH (aspartate beta-hydroxylase)
- VCL (vinculin)
- SLC20A1 (solute carrier family 20 member 1)
- ITGA6 (integrin subunit alpha 6)
- DCBLD2 (discoidin, CUB and LCCL domain containing 2)
- AP3S1 (adaptor related protein complex 3 subunit sigma 1)
- RTN4 (reticulon 4)
- ETS1 (ETS proto-oncogene 1, transcription factor)
- SLC38A2 (solute carrier family 38 member 2)
- ARHGAP5 (Rho GTPase activating protein 5)
- ITGB1 (integrin subunit beta 1)
- IPO7 (importin 7)
- S100A10 (S100 calcium binding protein A10)
- FOSL1 (FOS like 1, AP-1 transcription factor subunit)
- CDCP1 (CUB domain containing protein 1)
- PNRC1 (proline rich nuclear receptor coactivator 1)
- CAPN2 (calpain 2)
- SPAG9 (sperm associated antigen 9)
- ZEB1 (zinc finger E-box binding homeobox 1)
- ASAP2 (ArfGAP with SH3 domain, ankyrin repeat and PH domain 2)
- DOCK5 (dedicator of cytokinesis 5)
- CSNK1A1 (casein kinase 1 alpha 1)
- DSG2 (desmoglein 2)
- AGPAT4 (1-acylglycerol-3-phosphate O-acyltransferase 4)
- HMGA1 (high mobility group AT-hook 1)
- SEPTIN9 (septin 9)
- PHLDA1 (pleckstrin homology like domain family A member 1)
- STK4 (serine/threonine kinase 4)
- ARPC1B (actin related protein 2/3 complex subunit 1B)
- CLTC (clathrin heavy chain)
- CHD1 (chromodomain helicase DNA binding protein 1)
- STAU1 (staufen double-stranded RNA binding protein 1)
- WWC1 (WW and C2 domain containing 1)
- PSD3 (pleckstrin and Sec7 domain containing 3)
- HSPA5 (heat shock protein family A (Hsp70) member 5)
- LAMC2 (laminin subunit gamma 2)
- NUP98 (nucleoporin 98 and 96 precursor)
- ABTB2 (ankyrin repeat and BTB domain containing 2)
- USP53 (ubiquitin specific peptidase 53)
- RAPH1 (Ras association (RalGDS/AF-6) and pleckstrin homology domains 1)
- PELI1 (pellino E3 ubiquitin protein ligase 1)
- ZSWIM6 (zinc finger SWIM-type containing 6)
- TNFRSF6B (TNF receptor superfamily member 6b)
- RESF1 (retroelement silencing factor 1)
- UBA6 (ubiquitin like modifier activating enzyme 6)
- UACA (uveal autoantigen with coiled-coil domains and ankyrin repeats)
- DLC1 (DLC1 Rho GTPase activating protein)
- PTPN1 (protein tyrosine phosphatase non-receptor type 1)
- NRIP1 (nuclear receptor interacting protein 1)
- IRF2BP2 (interferon regulatory factor 2 binding protein 2)
- TAF1D (TATA-box binding protein associated factor, RNA polymerase I subunit D)
- SACK1B (scaffolding CK1 anchoring protein B)
- USP34 (ubiquitin specific peptidase 34)
- ARRDC3 (arrestin domain containing 3)
- ZFP36L1 (ZFP36 like 1 zinc finger CCCH-type)
- RPL7 (ribosomal protein L7)
- WASL (WASP like actin nucleation promoting factor)
- EML4 (EMAP like 4)
- MAPK8 (mitogen-activated protein kinase 8)
- USP12 (ubiquitin specific peptidase 12)
- ANXA5 (annexin A5)
- PPP2CB (protein phosphatase 2 catalytic subunit beta)
- BRIP1 (BRCA1 interacting DNA helicase 1)
- FGD6 (FYVE, RhoGEF and PH domain containing 6)
- SAMD4A (sterile alpha motif domain containing 4A)
- ANKHD1 (ankyrin repeat and KH domain containing 1)
- TNFRSF21 (TNF receptor superfamily member 21)
- NPC1 (NPC intracellular cholesterol transporter 1)
- ACER3 (alkaline ceramidase 3)
- RCOR1 (REST corepressor 1)
- SNX9 (sorting nexin 9)
- ITGAV (integrin subunit alpha V)
- ARL6IP1 (ARL6 interacting reticulophagy regulator 1)
- MAN2A1 (mannosidase alpha class 2A member 1)
- ATP2A2 (ATPase sarcoplasmic/endoplasmic reticulum Ca2+ transporting 2)
- RPL6 (ribosomal protein L6)
- TNFRSF10D (TNF receptor superfamily member 10d)
- UBC (ubiquitin C)
- BCAR3 (BCAR3 adaptor protein, NSP family member)
- SAMD9 (sterile alpha motif domain containing 9)
- ATG12 (autophagy related 12)
- TMEM123 (transmembrane protein 123)
- PIP4K2A (phosphatidylinositol-5-phosphate 4-kinase type 2 alpha)
- TMED7 (transmembrane p24 trafficking protein 7)
- KLF7 (KLF transcription factor 7)
- GOLT1B (golgi transport 1B)
- NFAT5 (nuclear factor of activated T cells 5)
- HIVEP2 (HIVEP zinc finger 2)
- TRA2A (transformer 2 alpha homolog)
- DGKD (diacylglycerol kinase delta)
- ANTXR2 (ANTXR cell adhesion molecule 2)
- MUC17 (mucin 17, cell surface associated)
- RPL5 (ribosomal protein L5)
- SCYL2 (SCY1 like pseudokinase 2)

Gene set: Irinotecan (hydrochloride)_AsPC-1
Irinotecan (hydrochloride) perturbation in AsPC-1 cell line (Tahoe Therapeutics)
